# CPC012 HA1E 6H-wortmannin-10.0

Organism: Homo sapiens
Source: Enrichr library LINCS L1000 Chem Pert
Set type: genes differentially expressed after treatment with a drug or compound
Resource: https://clue.io/

Up-regulated or higher (67):
NPHP4, HCCS, CLASP2, CACNA1G, PODNL1, CLDN15, DAPK1, COPZ2, DNAH6, DPF2, GDPD5, CBLL1, AGO1, DPM2, CHRNA3, EN2, H2BC8, IGSF9B, SPIDR, C1RL, CDK12, ASIC2, IFNGR1, CFH, BAZ2A,
GPER1, FOSL2, EGFR, APOBR, CEBPD, PRRC2C, CCKBR, DACT1, PKP3, COL1A1, ALG12, CAPN10, RHOV, ELP4, ELAC2, CASC3, CCL5, ITIH4, ARHGAP28, FBXO9, ACSF2, ATP5F1E, NTRK2, ADCYAP1, APBA1,
ATP6V0E1, TM4SF1, TRIM13, GLO1, APAF1, FRS2, LHCGR, COPZ1, HSPA13, SPACA9, PPP1R7, GARRE1, C2orf72, NCK2, LCOR, FPGS, SPAG7

Down-regulated or lower (71):
- ZNF783 (zinc finger protein 783)
- DNAJC9 (DnaJ heat shock protein family (Hsp40) member C9)
- EIF4B (eukaryotic translation initiation factor 4B)
- IPO7 (importin 7)
- PVR (PVR cell adhesion molecule)
- GP2 (glycoprotein 2)
- ARHGAP11A (Rho GTPase activating protein 11A)
- HNRNPH2 (heterogeneous nuclear ribonucleoprotein H2)
- NPAS2 (neuronal PAS domain protein 2)
- CHD7 (chromodomain helicase DNA binding protein 7)
- BCAT2 (branched chain amino acid transaminase 2)
- NALF2 (NALCN channel auxiliary factor 2)
- YRDC (yrdC N6-threonylcarbamoyltransferase domain containing)
- AMOT (angiomotin)
- HLA-DRA (major histocompatibility complex, class II, DR alpha)
- DNTTIP2 (deoxynucleotidyltransferase terminal interacting protein 2)
- ZSWIM1 (zinc finger SWIM-type containing 1)
- ZWILCH (zwilch kinetochore protein)
- FAM120A (family with sequence similarity 120 member A)
- NCR1 (natural cytotoxicity triggering receptor 1)
- KIAA0509
- CFLAR (CASP8 and FADD like apoptosis regulator)
- MELK (maternal embryonic leucine zipper kinase)
- CALM1 (calmodulin 1)
- HLA-DMA (major histocompatibility complex, class II, DM alpha)
- AAK1 (AP2 associated kinase 1)
- ZNF586 (zinc finger protein 586)
- PARP2 (poly(ADP-ribose) polymerase 2)
- FAIM (Fas apoptotic inhibitory molecule)
- CYP2E1 (cytochrome P450 family 2 subfamily E member 1)
- ZNHIT2 (zinc finger HIT-type containing 2)
- CPNE3 (copine 3)
- ENPP1 (ectonucleotide pyrophosphatase/phosphodiesterase 1)
- ATP6V0C (ATPase H+ transporting V0 subunit c)
- CSGALNACT2 (chondroitin sulfate N-acetylgalactosaminyltransferase 2)
- ANGPTL2 (angiopoietin like 2)
- RMC1 (regulator of MON1-CCZ1)
- KRT8P12 (keratin 8 pseudogene 12)
- HUNK (hormonally up-regulated Neu-associated kinase)
- ZSCAN2 (zinc finger and SCAN domain containing 2)
- EED (embryonic ectoderm development)
- CDC14B (cell division cycle 14B)
- BAX (BCL2 associated X, apoptosis regulator)
- ADH5 (alcohol dehydrogenase 5 (class III), chi polypeptide)
- PCLAF (PCNA clamp associated factor)
- PLSCR1 (phospholipid scramblase 1)
- STX1A (syntaxin 1A)
- IGFBP1 (insulin like growth factor binding protein 1)
- GRK6 (G protein-coupled receptor kinase 6)
- PFKL (phosphofructokinase, liver type)
- ZSCAN5A (zinc finger and SCAN domain containing 5A)
- HSPH1 (heat shock protein family H (Hsp110) member 1)
- HUS1 (HUS1 checkpoint clamp component)
- BCAT1 (branched chain amino acid transaminase 1)
- CLUL1 (clusterin like 1)
- HTR3A (5-hydroxytryptamine receptor 3A)
- EFHD1 (EF-hand domain family member D1)
- CAPNS1 (calpain small subunit 1)
- ZNF148 (zinc finger protein 148)
- NOLC1 (nucleolar and coiled-body phosphoprotein 1)
- CAPRIN1 (cell cycle associated protein 1)
- ATP5PF (ATP synthase peripheral stalk subunit F6)
- BATF (basic leucine zipper ATF-like transcription factor)
- ATP6V0E1 (ATPase H+ transporting V0 subunit e1)
- ATF7IP (activating transcription factor 7 interacting protein)
- ZWINT (ZW10 interacting kinetochore protein)
- CDK2 (cyclin dependent kinase 2)
- IGHM (immunoglobulin heavy constant mu)
- CREBBP (CREB binding lysine acetyltransferase)
- LPGAT1 (lysophosphatidylglycerol acyltransferase 1)
- LMX1B (LIM homeobox transcription factor 1 beta)
